Organism: Homo sapiens
Source: Harmonizome dataset LINCS L1000 CMAP Chemical Perturbation Consensus Signatures
Set type: small molecule perturbation
Association: gene-small molecule associations by differential expression of gene following small molecule perturbation
Measurement: gene expression by L1000 assay

Increased expression (3):
- KLHDC2 (kelch domain containing 2)
- CDKN1A (cyclin dependent kinase inhibitor 1A)
- SIK1 (salt inducible kinase 1)

Decreased expression (26):
PLK1, HJURP, TDP1, KIF20B, NCAPH, SPC25, CDCA3, TK1, CENPI, KIF23, BUB1, WDHD1, GINS2, PRC1, PRIM2, PIMREG, MCM10, GTSE1, POP1, KIF15, KIF20A, TROAP, UBQLN2, MKI67, CENPA,
CEP55

Set: pyrvinium
